Organism: Homo sapiens
Source: Harmonizome dataset CM4AI KOLF21J CRISPRi Gene Perturbation Atlas
Set type: gene perturbation
Association: gene-gene perturbation associations by differential expression of gene A following perturbation of gene B
Measurement: gene expression by RNA-seq

Increased expression (243):
FAM180A, CASP4, MYBPC3, OR10A4, APLN, SKOR2, PERM1, DAPP1, DSG3, PAX5, RSPO1, NUGGC, OSGIN1, DPEP2, DUXA, HEATR9, PRICKLE4, BTC, DNASE1L2, CD163, TNNI1, PKP1, HGF, TM4SF4, HORMAD1,
KDM6A, SHCBP1L, TRPC5OS, SLC39A12, GALR3, SP6, NMUR1, PNLDC1, GRM2, FCGR3B, CD3E, CD34, GPD1, SPINK14, SPINK13, SLC23A3, C11orf87, PTGFR, TRPV5, SFTPD, NOTUM, PTGER1, TDRD6, MGARP, SLC28A2,
UMODL1, C5orf46, ZNF503, C1orf232, MYH8, CXCL13, DUSP9, KRT80, SRGN, PROX2, BDKRB2, C10orf53, SPATA25, ARMCX5-GPRASP2, OSTN, ST6GALNAC1, OR10H5, SPAAR, SMIM35, LY6L, TUBB8B, UBE2L5, PPDPFL, CGB3, CCDC187,
SMIM36, H3-5, SEPTIN14, BEST3, ASIC3, LIPK, RAET1E, PLVAP, SRL, HLF, ABCC9, CD6, LRRD1, CHADL, DNAJC5B, ASB15, HDC, PCDHA2, WNT9B, GPR88, FGFBP1, RGS21, NR0B1, PIWIL1, GDF10,
TLR5, OR2AT4, C4orf17, CFAP99, RACGAP1, MYOZ2, THTPA, DRD2, PCDHGA3, NUPR1, COX7B2, MUC13, IL19, SEC14L3, CHI3L1, EGR3, EPGN, ALDH3B2, APOC4, PAGE2, CDHR5, CDHR4, HGH1, SCML4, KAZALD1,
GML, ADAM2, SLC52A1, SULT2A1, CLMB, FAM135B, SAMD5, HLA-DQA2, GOLGA8M, MYADML2, CAPSL, SERPINB2, SERPINB3, KCNA2, CNR2, SMPD1, ZNF835, SRD5A2, NYX, ALDH3A1, HMGB4, VSTM1, SLC4A1, SIGLEC16, SPHKAP,
B4GALNT1, NR5A1, INSM1, UBXN10, RGS4, GCGR, FCER1G, CST1, FNDC9, GNG8, MTO1, TEX38, MAGEA10, SPRN, NAT16, ZMYND10, DEFB134, CHRM1, CYBB, TOPAZ1, CHRM4, SLC7A4, PAGE2B, C9orf57, CMTM5,
PLA2G4D, STOML3, KCNA6, SLC13A2, CCL27, OXER1, LRRC46, GPR179, GH1, MMP10, TEX35, NGB, ENDOU, PRRX1, TAS2R41, HSD11B2, RPIA, GIPR, PCDHB3, EEF1A1, RGS19, RBM12, NIPSNAP2, OBSL1, NBPF9,
PHF5A, ZPR1, STK36, MAP9, CCND1, PSMD14, SEPSECS, ASTE1, PSMC6, SPSB2, PLEKHM2, TRIM21, NUMBL, CLRN1, CSNK2A3, ZNF124, FAM124B, VSNL1, RPL3, TUBGCP2, RBMS3, ITPR2, DDX19A, SRPK2, RIMKLB,
MMAA, ISCA1, FOXN3, NME4, MGMT, SYT1, WDR74, AHDC1, ZNF611, HAUS3, SNCB, SLC1A3, DEAF1, AACS, RBM45, SLC7A6, OTUD5, PKM

Decreased expression (116):
- MTHFD1 (methylenetetrahydrofolate dehydrogenase, cyclohydrolase and formyltetrahydrofolate synthetase 1)
- LDHAL6A (lactate dehydrogenase A like 6A)
- ATG4A (autophagy related 4A cysteine peptidase)
- C10orf67 (chromosome 10 open reading frame 67)
- EMCN (endomucin)
- TMEM52B (transmembrane protein 52B)
- KIF19 (kinesin family member 19)
- NUDT21 (nudix hydrolase 21)
- RIC1 (RIC1 partner of RAB6A GEF complex)
- TRIM17 (tripartite motif containing 17)
- MGAM (maltase-glucoamylase)
- CYP4Z1 (cytochrome P450 family 4 subfamily Z member 1)
- AP1S2 (adaptor related protein complex 1 subunit sigma 2)
- IDO2 (indoleamine 2,3-dioxygenase 2)
- TTLL2 (tubulin tyrosine ligase like 2)
- KLHL32 (kelch like family member 32)
- ACHE (acetylcholinesterase (Yt blood group))
- PTPRQ (protein tyrosine phosphatase receptor type Q)
- GRXCR2 (glutaredoxin and cysteine rich domain containing 2)
- PCDHB11 (protocadherin beta 11)
- CLDN5 (claudin 5)
- CC2D2B (coiled-coil and C2 domain containing 2B)
- REN (renin)
- NLRP10 (NLR family pyrin domain containing 10)
- TNS4 (tensin 4)
- BACH2 (BACH transcriptional regulator 2)
- OR6A2 (olfactory receptor family 6 subfamily A member 2)
- RBP4 (retinol binding protein 4)
- TSPYL5 (TSPY like 5)
- TMEM238L (transmembrane protein 238 like)
- S100Z (S100 calcium binding protein Z)
- PCP4 (Purkinje cell protein 4)
- PCDHAC1 (protocadherin alpha subfamily C, 1)
- ADIRF (adipogenesis regulatory factor)
- KLF1 (KLF transcription factor 1)
- SPMIP8 (sperm microtubule inner protein 8)
- TMEFF2 (transmembrane protein with EGF like and two follistatin like domains 2)
- LINC02983 (long independently transcribed non-coding RNA 2983)
- KDM2A (lysine demethylase 2A)
- CHRNA4 (cholinergic receptor nicotinic alpha 4 subunit)
- SLC17A8 (solute carrier family 17 member 8)
- CLIC2 (CLIC family member 2)
- IQCN (IQ motif containing N)
- ECM1 (extracellular matrix protein 1)
- GFI1B (growth factor independent 1B transcriptional repressor)
- GABRD (gamma-aminobutyric acid type A receptor subunit delta)
- JPH3 (junctophilin 3)
- ZNF782 (zinc finger protein 782)
- RAB22A (RAB22A, member RAS oncogene family)
- STARD5 (StAR related lipid transfer domain containing 5)
- C2CD4C (C2 calcium dependent domain containing 4C)
- C3orf62 (chromosome 3 open reading frame 62)
- TIGD4 (tigger transposable element derived 4)
- ADGRD1 (adhesion G protein-coupled receptor D1)
- BTN1A1 (butyrophilin subfamily 1 member A1)
- ABRAXAS1 (abraxas 1, BRCA1 A complex subunit)
- HOMER1 (homer scaffold protein 1)
- NEIL3 (nei like DNA glycosylase 3)
- RPS10 (ribosomal protein S10)
- SYN2 (synapsin II)
- SAXO1 (stabilizer of axonemal microtubules 1)
- ATP5MK (ATP synthase membrane subunit k)
- SAP25 (Sin3A associated protein 25)
- KLHDC8A (kelch domain containing 8A)
- CYCS (cytochrome c, somatic)
- PSPN (persephin)
- SLC75A1 (solute carrier family 75 member 1)
- GNAI3 (G protein subunit alpha i3)
- ZNF69 (zinc finger protein 69)
- ZNF480 (zinc finger protein 480)
- FOXO1 (forkhead box O1)
- RADX (RPA1 related single stranded DNA binding protein, X-linked)
- YEATS4 (YEATS domain containing 4)
- ZNF582 (zinc finger protein 582)
- GAS6 (growth arrest specific 6)
- KIAA1614 (KIAA1614)
- LONP2 (lon peptidase 2, peroxisomal)
- CDK6 (cyclin dependent kinase 6)
- TPST1 (tyrosylprotein sulfotransferase 1)
- ERMARD (ER membrane associated RNA degradation)
- H4C3 (H4 clustered histone 3)
- FASTKD2 (FASTK mitochondrial RNA regulator 2)
- TLL1 (tolloid like 1)
- MAPK9 (mitogen-activated protein kinase 9)
- COX8A (cytochrome c oxidase subunit 8A)
- TLR2 (toll like receptor 2)
- C5AR1 (complement C5a receptor 1)
- MFF (mitochondrial fission factor)
- NFASC (neurofascin)
- OST4 (oligosaccharyltransferase complex subunit 4, non-catalytic)
- PBX1 (PBX homeobox 1)
- VIPAS39 (VPS33B interacting protein, apical-basolateral polarity regulator, spe-39 homolog)
- CYP1B1 (cytochrome P450 family 1 subfamily B member 1)
- RAB40A (RAB40A, member RAS oncogene family)
- RAB7A (RAB7A, member RAS oncogene family)
- CAMSAP2 (calmodulin regulated spectrin associated protein family member 2)
- FLT3 (fms related receptor tyrosine kinase 3)
- CFAP77 (cilia and flagella associated protein 77)
- ZNF654 (zinc finger protein 654)
- SPMIP2 (sperm microtubule inner protein 2)
- ALDH4A1 (aldehyde dehydrogenase 4 family member A1)
- TFDP2 (transcription factor Dp-2)
- PIK3C2B (phosphatidylinositol-4-phosphate 3-kinase catalytic subunit type 2 beta)
- C19orf81 (chromosome 19 open reading frame 81)
- ATP13A2 (ATPase cation transporting 13A2)
- FRMD8 (FERM domain containing 8)
- PDE8B (phosphodiesterase 8B)
- ZZEF1 (zinc finger ZZ-type and EF-hand domain containing 1)
- ABHD18 (abhydrolase domain containing 18)
- MINAR1 (membrane integral NOTCH2 associated receptor 1)
- MED23 (mediator complex subunit 23)
- DHX35 (DEAH-box helicase 35)
- ZNF440 (zinc finger protein 440)
- CPT2 (carnitine palmitoyltransferase 2)
- TRHDE (thyrotropin releasing hormone degrading enzyme)
- IRX2 (iroquois homeobox 2)

Set: SIX4
SIX homeobox 4. This gene encodes a member of the homeobox family, subfamily SIX. The drosophila homolog is a nuclear homeoprotein required for eye development. Studies in mouse show that this gene product functions as a transcription factor, and may have a role in the differentiation or maturation of neuronal cells. [provided by RefSeq, May 2010] (NCBI Entrez Gene Database, 51804)
